Organism: Homo sapiens
Source: Harmonizome dataset DeepCoverMOA Drug Mechanisms of Action
Set type: drug perturbation
Association: gene-small molecule associations by differential expression of gene following small molecule perturbation
Measurement: protein expression by mass spectrometry

High expression (100):
ABHD4, MXRA7, TRIB3, RNF166, PEX19, MED29, MYL6, BID, CALM2, SLC49A4, NUP62, UBQLN1, TSPAN3, UBQLN2, DOHH, YAP1, IKBKG, NHP2, IFI30, GINS4, WDR5B, JPT1, NUCB1, HSP90AB3P, CHCHD4,
FAR1, LSM3, SLC38A12, LGALS1, KSR1, UPP1, DCTN2, RPLP1, CLTB, HMGN4, SKP1, ISL2, SRXN1, RGS20, PLAU, B3GALNT2, SAYSD1, AGTRAP, NIBAN1, HRH1, NUCB2, MYL3, NABP1, SGTA, PLAUR,
ZNF724, UBAP1, HPS4, FAM241B, BCL2L12, UQCRH, HGH1, CCN3, PRSS12, UCK1, STARD3NL, UBE2F, FAM219A, FLYWCH1, CSGALNACT2, ZNF302, WASHC3, GNA13, SESN2, ACVR2A, TBC1D20, LIPT2, SLX4, TRIM13, WWOX,
PSEN2, IGSF8, SYAP1, PWWP2B, CYB5A, CNEP1R1, AGPAT2, TMEM98, NBR1, PRELID3B, TNFRSF12A, MT1X, CEBPB, PTMA, NFU1, ZXDC, H1-5, INAVA, STC2, ADIRF, CD63, NRP1, DSE, SAXO6, FAM110C

Low expression (99):
ALPK3, DNAH12, C6orf141, PIP, C12orf60, FRMPD3, UNC93B1, MID2, MKX, POLE4, DNAJB14, RNF5, SLC4A11, ANKRD2, MKRN1, MTFR2, ZDHHC3, PHYH, SYTL2, RECK, TGFB1I1, ALDH3B1, CCAR2, CAPN6, PDK2,
DENND5A, BAIAP2, LMOD1, IL13RA1, PPIE, PTP4A2, BHMT, PLA2G12A, AURKAIP1, NIPSNAP3A, PCMTD1, LRRC45, PIMREG, FBXW7, CISD3, OGG1, PTP4A1, DPYD, STK25, SOX4, HIF1A, POLR2M, TEAD2, S100A5, TCTN2,
FEM1C, ACTN3, SYTL3, ANKRD44, TMEM131L, COX16, ODC1, ITGAM, METTL9, ANKRD36C, EVL, PGAP4, ISG20, GPRC5B, AADAT, LIN7A, TFPT, RLIM, MSL3, CEP68, DPYSL4, SGK3, NMU, METAP2, AXIN2,
SLX4IP, CKS1B, ALS2CL, OBSL1, RILPL2, SORT1, SFXN5, EIF1AX, BMAL1, SINHCAF, TAF1D, LIAS, NEBL, CPA4, FAM89A, TAOK2, GCH1, KLHL27, DAB2, UBE2W, BCORL1, NFYA, NR4A2, BDNF

Set: conivaptan
Link: https://pubchem.ncbi.nlm.nih.gov/compound/151171
